APTO-253_HEC-1-A
Homo sapiens, Harmonizome dataset Tahoe Therapeutics Tahoe 100M Perturbation Atlas

APTO-253 perturbation in HEC-1-A cell line (Tahoe Therapeutics)

Set type: drug perturbation
Association: gene-drug perturbation associations by differential expression of gene following drug perturbation
Measurement: gene expression by RNA-seq

Increased expression (100):
HSP90AA1, PRELID2, MACROD2, DCBLD2, IMMP2L, ZBTB20, GBE1, RAD51B, MKI67, DIAPH3, FHIT, WWOX, MT2A, AGAP1, RBMS3, VCL, SVIL, TBC1D5, RHEX, PSD3, ALCAM, ATXN1, BPTF, EGR1, SMC4,
ITGB8, BBS9, TXNRD1, MACC1, RFC3, PATJ, PCSK5, CBX5, TEAD1, NFIB, SMC1A, PMEPA1, UACA, TOP2A, ASPH, RPS19, POTEF, RUNX1, NSRP1, NAALADL2, MT1X, ANK3, CENPF, GAPDH, HIVEP2,
FER, UBXN4, SMYD3, TUBB4B, TJP1, MYO9A, SCAPER, CEP128, ANLN, TPI1, CBX3, PDE4D, PTPRK, ZNF652, EXOC4, CREB5, LRBA, PFN1, LIMCH1, BBX, MBD5, BRIP1, PARD3B, LPP, ASAP2,
SKAP2, SPAG16, PCED1B, ZRANB3, STS, ATG7, PCLO, MYCBP2, CFAP44, SUMF1, ATRX, ZFP36L1, HELLS, METTL15, KIAA1328, ABCC3, APOLD1, HSPD1, OGDH, NCEH1, ENO2, RNF213, EIF4G3, BCL2L1, PAX8

Decreased expression (100):
- HSPA5 (heat shock protein family A (Hsp70) member 5)
- APP (amyloid beta precursor protein)
- TPT1 (tumor protein, translationally-controlled 1)
- AHNAK (AHNAK nucleoprotein)
- TBL1XR1 (TBL1X/Y related 1)
- KDM3A (lysine demethylase 3A)
- LAMB3 (laminin subunit beta 3)
- ANXA2 (annexin A2)
- HSP90B1 (heat shock protein 90 beta family member 1)
- FLNB (filamin B)
- TMSB4X (thymosin beta 4 X-linked)
- PTMA (prothymosin alpha)
- KRT7 (keratin 7)
- ARL6IP1 (ARL6 interacting reticulophagy regulator 1)
- RPS27A (ribosomal protein S27a)
- MATR3 (matrin 3)
- ZNF292 (zinc finger protein 292)
- GOLGA4 (golgin A4)
- RLF (RLF zinc finger)
- UBC (ubiquitin C)
- PPP2R2A (protein phosphatase 2 regulatory subunit Balpha)
- FNBP1L (formin binding protein 1 like)
- CANX (calnexin)
- CTNNB1 (catenin beta 1)
- UPP1 (uridine phosphorylase 1)
- SLC25A36 (solute carrier family 25 member 36)
- ACTG1 (actin gamma 1)
- SBF2 (SET binding factor 2)
- YWHAE (tyrosine 3-monooxygenase/tryptophan 5-monooxygenase activation protein epsilon)
- HELZ (helicase with zinc finger)
- NPM1 (nucleophosmin 1)
- ERO1A (endoplasmic reticulum oxidoreductase 1 alpha)
- NPEPPS (aminopeptidase puromycin sensitive)
- EIF4A2 (eukaryotic translation initiation factor 4A2)
- WAC (WW domain containing adaptor with coiled-coil)
- KMT2E (lysine methyltransferase 2E (inactive))
- FHIP1A (FHF complex subunit HOOK interacting protein 1A)
- UBE2E2 (ubiquitin conjugating enzyme E2 E2)
- ARID4B (AT-rich interaction domain 4B)
- IARS1 (isoleucyl-tRNA synthetase 1)
- MKLN1 (muskelin 1)
- EMP1 (epithelial membrane protein 1)
- EIF1 (eukaryotic translation initiation factor 1)
- RPS8 (ribosomal protein S8)
- OGA (O-GlcNAcase)
- BHLHE40 (basic helix-loop-helix family member e40)
- CLINT1 (clathrin interactor 1)
- EEF2 (eukaryotic translation elongation factor 2)
- CTNNA1 (catenin alpha 1)
- IGF2BP2 (insulin like growth factor 2 mRNA binding protein 2)
- PUM1 (pumilio RNA binding family member 1)
- ANKRD11 (ankyrin repeat domain 11)
- RSL1D1 (ribosomal L1 domain containing 1)
- MARCHF6 (membrane associated ring-CH-type finger 6)
- NAP1L1 (nucleosome assembly protein 1 like 1)
- FBXL2 (F-box and leucine rich repeat protein 2)
- RNF145 (ring finger protein 145)
- ZFAND3 (zinc finger AN1-type containing 3)
- RACK1 (receptor for activated C kinase 1)
- CALR (calreticulin)
- CLIP2 (CAP-Gly domain containing linker protein 2)
- RAB3GAP1 (RAB3 GTPase activating protein catalytic subunit 1)
- FXR1 (FMR1 autosomal homolog 1)
- DDIT4 (DNA damage inducible transcript 4)
- GARS1 (glycyl-tRNA synthetase 1)
- ORC4 (origin recognition complex subunit 4)
- TAF1D (TATA-box binding protein associated factor, RNA polymerase I subunit D)
- AFDN (afadin, adherens junction formation factor)
- USP3 (ubiquitin specific peptidase 3)
- TRA2A (transformer 2 alpha homolog)
- AP2B1 (adaptor related protein complex 2 subunit beta 1)
- UBE2E1 (ubiquitin conjugating enzyme E2 E1)
- RYBP (RING1 and YY1 binding protein)
- ELF3 (E74 like ETS transcription factor 3)
- JMJD1C (jumonji domain containing 1C)
- RAB1A (RAB1A, member RAS oncogene family)
- SLMAP (sarcolemma associated protein)
- BRWD1 (bromodomain and WD repeat domain containing 1)
- PTP4A2 (protein tyrosine phosphatase 4A2)
- ANKRD10 (ankyrin repeat domain 10)
- KMT2C (lysine methyltransferase 2C)
- NCKAP1 (NCK associated protein 1)
- LMAN1 (lectin, mannose binding 1)
- LCORL (ligand dependent nuclear receptor corepressor like)
- AUH (AU RNA binding methylglutaconyl-CoA hydratase)
- DYRK1A (dual specificity tyrosine phosphorylation regulated kinase 1A)
- RPS3 (ribosomal protein S3)
- SQSTM1 (sequestosome 1)
- QKI (QKI, KH domain containing RNA binding)
- RYK (receptor like tyrosine kinase)
- AFF4 (ALF transcription elongation factor 4)
- RPL12 (ribosomal protein L12)
- MED13 (mediator complex subunit 13)
- HDLBP (high density lipoprotein binding protein)
- RPL23 (ribosomal protein L23)
- TOP2B (DNA topoisomerase II beta)
- SMG7 (SMG7 nonsense mediated mRNA decay factor)
- TFG (trafficking from ER to golgi regulator)
- ANKRD28 (ankyrin repeat domain 28)
- NUFIP2 (nuclear FMR1 interacting protein 2)
